# HIF1A KD HUMAN GSE54360 CREEDSID GENE 2881 UP

Organism: Homo sapiens
Source: ChEA3 benchmark signatures
Content: genes that go up after a single transcription factor is knocked out, knocked down or overexpressed (GEO study)

Genes (291):
PRXL2C SULT1C2 UBE2G1 GSTA1 PXDC1 FADS2 SLC17A5 GOLT1B C1S MPV17L PAIP1 ZNF32 NDUFAF1 SCN1A MRPL42 SKIC2 USP41P TNNI2 RNGTT TMC7 IFNAR2 ZNF280B YOD1 PALS2 CRIPT
IGDCC3 ZCRB1 RFLNB SLC51B CACYBP SGTB DSTN PPP2R2A CYP19A1 XRCC4 DEGS1 RPP40 TANK GTF2A2 MAP1LC3B2 MFSD1 PHAX BTBD1 RBBP9 UPK3BL1 FAM199X GALNT13 DAAM1 TACC1 PGM2
MIRLET7F1 FYN TMEM223 NSRP1 TMEFF1 PTPN12 HEPN1 ASF1A MB21D2 RALB KCNJ10 ZNF385B CIAO2A RHOU ZNF737 COQ4 EML6 BAMBI PLTP MICU2 DPEP1 MATN3 NUDT7 GXYLT1 GJC1
ADAT1 MAPK6 COQ10B CD7 HPS3 KLHL14 CHORDC1 ADGRG3 SERPINH1 GTF2H3 ATP1B3 RPF2 OTUD4 KRTAP4-11 CYP4F2 IFNAR1 ARPP19 ENY2 NABP1 ABCG2 IDH3A PIGX SIRAL1 FMO5 PNPLA3
TIMMDC1 WSB2 BID BMP4 ATP6AP2 STXBP1 KRABD5 FAM177A1 ATP6V1C1 SNORD13P3 TSPAN6 SNORD36B TMEM109 MIMS1 H2BC12 DOK6 RSRC1 TIMP3 UBE2Q2 COL26A1 DCTN6 TSNAX-DISC1 NUDCD2 SLC9B2 TSPAN7
MPP7 MRPL19 GNPDA1 TAOK3 MCUR1 SPCS3 SLC16A7 LYRM1 SMAD2 UTP15 SNORD42A IGBP1P1 CPB2 S100A16 ERP27 UBXN2B MAPRE2 RHOBTB1 PCNP MCC CT47A7 RAB18 UBE2A DPY19L1 GINM1
TNFAIP3 PUS3 MAP1B CDK8 GCSH ARPC1B SLC16A6 RCBTB1 DNAJC21 CENPH PDCL PROZ CAPZA2 RAB2A RNF115 PEA15 FNTA TMEM167A ANAPC1P1 PRKAR1A GALNT1 PMP22 KLF7 APOBEC3B RAC1
BNIP2 RCN1 NAE1 IL1R1 MPLKIP DNAJC3 ARL6IP5 MXRA7 SNX24 UGCG ARL8A C1GALT1 ADI1 CHMP2B IRX3 HP MICU1 NIT2 ANKRD1 SNORA59A CD9 RAB31 SNORA70B ARF6 TDP2
TMOD3 GSDME RAB28 PLS3 MRPL46 FAM217B DPP10 GDPD3 FAM204A SULT2A1 ISM1 SPIN1 RAB14 ARG2 MIS12 SEC22C DNAAF2 CDK1 STK17A NT5C2 SGO1 GDF15 LIN7C CHAC2 GSTA2
HOMER2 BMI1 UPRT XPA CBX5 RAP2A SOCS4 SLC30A10 SERPINE2 ANO10 IMPA1 SMNDC1 TFB2M IKZF5 RWDD2B ABITRAM ABHD13 SNORD24 ABRAXAS2 DLK1 SPDL1 H1-5 GAS5 UBE2NL CCDC59
CDH2 LONRF1 SNAPC1 NUPR1 APOO STX3 ZNF675 POPDC1 RCN2 ELOVL6 TMA7 UBE2D1 MPZL3 CILK1 NEK3 LIN28B ZFAND1 CHIC2 REEP3 RPP38 ABCB4 PYGO1 THOC7 MANBAL SLC25A4
KNG1 MOB4 ZNF124 PBX2 ZNF486 RAB23 SPARC SEPTIN14P20 UBTD2 SIRPA GNG10 ATP1A3 LGALSL RNF19A SULF2 RRS1
